RUSC1
Homo sapiens, CM4AI KOLF21J CRISPRi Gene Perturbation Atlas, Harmonizome

Up-regulated genes (218):
RPS10 DSC2 POF1B SPATS1 ZACN SCO1 PAG1 C11orf87 ETS1 TMPRSS6 LBHD2 SMIM17 SNTN HIGD2B PKD2L1 KDM4D SPACA9 FNDC9 MSL3 TBC1D10C DNAH12 SLC16A11 SLC38A2 MZB1 ACTA2
EGR3 BARX1 GPD1 PPP1R3A MUC1 NUFIP2 ASB10 LMOD2 ITGA3 CEMP1 TMEM86B KLHDC1 SERPINB3 IGFL2 ENG GAD2 IL10RA IL33 PRDM16 SPMIP10 SH2D1B BTNL9 C10orf120 TP53INP2 OPRL1
PARVG PLEKHG7 ZNF488 SPATA45 AKR1B15 LPCAT2 KCNG1 MUSK LY86 ADGRA2 OR1R1 WDR38 GPD2 TBXA2R ASIC4 APOBR GATA3 ERLN CABP4 SEPTIN12 ACOT4 DRC11L HEPN1 NAA11 SAMD3
RTL9 CCL25 CCNI2 CDCP2 CD6 CCDC17 CEACAM8 SLC22A8 PTGDS NOTCH2NLB THPO CRYBA1 ARMS2 STX11 LYG1 MYMK ZNF711 TBC1D26 CXCR5 ZNF146 SCRT2 C9 APOF DCAF12L2 GJA10
HNF1A PSMD4 TMEM238L VPS37D LURAP1L OR8D4 SERPINA10 SMIM47 HCLS1 ECM1 C11orf96 IL18R1 GNAT3 KRTAP13-4 KLHL35 CSNK2A2IP PAIP1 PGBD4 LOC124906892 LOC124901449 EXTL2 HTR6 NEK7 RASAL3 CNGB1
RAD21L1 CUL5 DMBX1 SCRT1 SERPINA11 WDR64 ZNF554 PHC3 BTLA TOB1 B3GAT3 SBSPON VIT NFAM1 MS4A4E NKX2-6 C1orf162 SULT1C2 PIWIL3 ARMCX5-GPRASP2 BSX OPN1SW HBB GLT6D1 UQCRH
CMIP BICD2 OR2D3 TUBG2 MS4A12 SPINK6 HSP90B1 APOA2 ACOD1 ELOA2 PTK6 TUBB6 RNF223 IL19 C9orf152 TLR5 C3orf22 LTB4R2 LAIR1 EXTL1 C10orf105 EDN3 NT5C1B C7 FAM3D
F2 HBA1 TNNI2 C1orf115 OC90 DDX43 KCNV2 TREML1 CDKN2A C1GALT1C1L TRIB3 CITED1 YIPF7 PLPP6 ZNF750 IRF7 VSIR EBI3 PKP1 C10orf53 GALNTL5 JSRP1 ZAR1 RAD1 BBS5
METTL8 TGM3 TCN1 IL5 FNDC8 TATDN1 KDELR3 PDCD1 MYL3 CRLF1 PCDHB10 EPX MOBP CLEC19A CALML6 CFP CHRNE ISL2
